MGS251 C2c12 myotube diff day6 exogenous PGC1a v control GSE4330
Homo sapiens, Enrichr library SysMyo Muscle Gene Sets

Study: GSE4330
Set type: genes differentially expressed in disease samples or models against controls
Resource: http://sys-myo.rhcloud.com/

Up-regulated or higher (300):
0610012G03RIK, 1110001J03RIK, 1110007C09RIK, 1110008F13RIK, 1110008P14RIK, 1700021F05RIK, 2010107E04RIK, 2310061I04RIK, 2410015M20RIK, 9430016H08RIK, ACAA2, ACADM, ACADS, ACKR3, ACO2, ACOT13, ACOT7, ACY3, ACYP2, ADSL, ADSS1, AGPAT3, AIFM1, AK1, AKR1B8,
ALAS1, AP2M1, AREG, ARFRP1, ATP1A1, ATP5F1A, ATP5F1C, ATP5F1D, ATP5PO, ATP6V1D, AVPI1, BC002163, BNIP2, BSG, CAB39, CASP6, CHCHD10, CHCHD3, CHCHD7, CHMP4B, CIAO1, CIAO2A, CISD1, CKMT2, CMC2,
CMPK1, COA6, COMT, COQ10A, COQ5, COQ7, COQ9, COX14, COX17, COX6A1, COX6C, COX7A1, COX7A2, COX7B, CRIP2, CRLF3, CS, CTSF, CYC1, DBT, DCAF11, DDIT3, DDT, DEB1, DES,
DGAT1, DLAT, DLD, DLST, DNAJA3, DNAJB9, DNAJC15, DUS1L, DXO, DYNLL2, ECHS1, ESRRA, ETFA, ETFDH, ETHE1, FDX1, FLNB, FOS, GABARAPL1, GABPA, GARS1, GATA3, GCH1, GFM1, GHITM,
GINM1, GLRX3, GM15118, GM6444, GMNN, GRPEL1, GSTO1, GTPBP2, GUK1, HAGH, HCCS, HIBADH, HIBCH, HIGD2A, HSDL2, HSPA9, ID2, IDH2, IDH3A, IDH3G, IFI27L1, IFRD1, IGFBP2, INPP5J, ISCA1,
ISCA2, JMJD6, LCN2, LDHB, LIAS, LONP1, LONP2, LPIN1, LRPPRC, LRRC8A, MANF, MCEE, MDH2, MED10, MFN1, MICOS10, MPC2, MRM3, MRPL12, MRPL13, MRPL15, MRPL20, MRPL34, MRPL35, MRPL36,
MRPL37, MRPL39, MRPL4, MRPL40, MRPL42, MRPL43, MRPL44, MRPL45, MRPL46, MRPL55, MRPL58, MRPL9, MRPS17, MRPS21, MRPS22, MRPS25, MRPS34, MRPS5, MT1, MT2A, MTIF2, MTX2, MYL2, NAA10, NAA38,
NABP1, NAP1L4, NDRG2, NDRG4, NDUFA11, NDUFA3, NDUFA5, NDUFA6, NDUFA8, NDUFA9, NDUFAF1, NDUFB10, NDUFB2, NDUFB5, NDUFB6, NDUFB7, NDUFB8, NDUFB9, NDUFS1, NDUFS2, NDUFS5, NDUFV1, NDUFV2, NET1, NIPSNAP2,
NKIRAS1, NOP10, NPPB, NR0B2, NUDT19, OGDH, OSBPL1A, OXCT1, PCGF5, PCOLCE, PCYT2, PDCD6, PDHA1, PDHB, PDK4, PDRG1, PGLS, PHB2, PHYH, PI4KA, PIGQ, PMM1, PMPCB, PNPLA2, POLR2F,
PPA1, PPIF, PPP3CC, PPTC7, PRDX3, PRDX5, PRELID3B, PRMT1, PSCA, PSMB10, PSMB7, PTGES2, PYGM, RAB24, RDH13, RETREG1, RETSAT, RRM2, S100A1, S100A13, SAMM50, SCN1B, SDHA, SDHB, SDHC,
SDHD, SGTA, SH3BGR, SHMT1, SIRT3, SKIC2, SLC12A7, SLC16A1, SLC20A1, SLC25A11, SLC25A20, SLC25A39, SLC25A4, SLC25A5, SLC31A1, SLIRP, SMIM11, SOD2, STARD7, SUCLA2, SUCLG1, TCN2, TFRC, TIMM10, TIMM17A,
TIMM22, TIMM44, TIMM8B, TLE5, TMEM126A, TMEM147, TMEM14C, TMEM150A, TNNI3, TRIAP1, TRNT1, TRP53INP2, TSFM, TWF2, TXN2, UPP1, UQCR10, UQCRC1, UQCRC2, UQCRH, UQCRQ, USP17LA, WHR1, XRN2, ZZZ3
